Gene list: GSE178340 7 V 6 CARFILZOMIB HUMAN
Species: Homo sapiens
Database: Enrichr library RummaGEO DrugPerturbations 2025
Study: GSE178340
Set type: genes differentially expressed after treatment with a drug or compound
Resource: https://rummageo.com/

Up-regulated or higher (51):
- SDC1 (syndecan 1)
- PDCD4 (programmed cell death 4)
- STPG2 (sperm tail PG-rich repeat containing 2)
- LETMD1 (LETM1 domain containing 1)
- AQP3 (aquaporin 3 (Gill blood group))
- RNF10 (ring finger protein 10)
- NUP210 (nucleoporin 210)
- INPP4A (inositol polyphosphate-4-phosphatase type I A)
- CLPTM1L (CLPTM1 like)
- SLC25A20 (solute carrier family 25 member 20)
- TPD52 (tumor protein D52)
- GALM (galactose mutarotase)
- DPEP3 (dipeptidase 3)
- MEF2D (myocyte enhancer factor 2D)
- ITGB7 (integrin subunit beta 7)
- ARHGEF12 (Rho guanine nucleotide exchange factor 12)
- BAZ2A (bromodomain adjacent to zinc finger domain 2A)
- NAP1L1 (nucleosome assembly protein 1 like 1)
- MAGEB10 (MAGE family member B10)
- ABCB1 (ATP binding cassette subfamily B member 1)
- RIOX2 (ribosomal oxygenase 2)
- MAN1A1 (mannosidase alpha class 1A member 1)
- NXPE3 (neurexophilin and PC-esterase domain family member 3)
- LMAN1 (lectin, mannose binding 1)
- RPL37 (ribosomal protein L37)
- CPEB4 (cytoplasmic polyadenylation element binding protein 4)
- LPXN (leupaxin)
- ERAP2 (endoplasmic reticulum aminopeptidase 2)
- EEF1A1 (eukaryotic translation elongation factor 1 alpha 1)
- NHERF1 (NHERF family PDZ scaffold protein 1)
- INSIG1 (insulin induced gene 1)
- MAF (MAF bZIP transcription factor)
- APOL3 (apolipoprotein L3)
- LDLR (low density lipoprotein receptor)
- RUVBL1 (RuvB like AAA ATPase 1)
- CTSZ (cathepsin Z)
- AAK1 (AP2 associated kinase 1)
- UNC13B (unc-13 homolog B)
- SCD (stearoyl-CoA desaturase)
- MYO6 (myosin VI)
- UBE2G1 (ubiquitin conjugating enzyme E2 G1)
- MYC (MYC proto-oncogene, bHLH transcription factor)
- LZTFL1 (leucine zipper transcription factor like 1)
- GALNT2 (polypeptide N-acetylgalactosaminyltransferase 2)
- TPM2 (tropomyosin 2)
- GNAS (GNAS complex locus)
- PHACTR1 (phosphatase and actin regulator 1)
- UCHL1 (ubiquitin C-terminal hydrolase L1)
- IGFBP3 (insulin like growth factor binding protein 3)
- MYO5A (myosin VA)
- RPL23 (ribosomal protein L23)

Down-regulated or lower (1273):
RUSC2, DENND3, LIN54, GPRASP1, AKT1, ZNF292, FHOD1, CKAP2, PLEC, NUF2, FXYD5, MICALL2, TNRC18, SOX2, ANLN, LARGE1, BUB1, TTC39C, NPNT, ZDHHC13, COLGALT1, ADCK2, PATJ, E2F2, ADGRV1,
H3C7, MTCL1, RAPH1, TGOLN2, ZNF215, ACOT7, TBL1XR1, TCF19, CDCA5, ZNF217, ITGAV, ADI1, MASTL, LMNB1, NRAS, ENHO, CALHM5, TMEM87B, OR2AG1, TGFBR2, MCM4, DENND11, BCAP29, OXCT1, ZNF521,
MAL2, ZDHHC2, UAP1L1, JAK3, NCAPH, CSF2RB, KCNQ3, TTC13, STIL, PLEKHO1, TP73, DNAJC9, HEMGN, ATAD2, TIMP2, JCHAIN, FOXP1, PON1, ATAD5, POLA1, RND3, TNFAIP8, CCND1, GNAI1, CPOX,
AQR, TXNIP, TTL, EXOSC8, FIRRM, ATP13A3, STK4, SH3KBP1, DIP2A, MGAT5, PRKD2, SNTB2, MTMR12, POTEF, H2AZ2, SNRNP200, NEMP2, MED13L, FA2H, ADA2, CDT1, FEZF1, MKI67, SPPL2B, LMNB2,
ENO2, RB1, DDX5, RAPGEF2, CCL3, CHAF1B, NAMPT, NCMAP, NEURL1, DCP2, JAK2, COBLL1, ADRB2, RDX, RBBP7, PAXIP1, PPP1R14B, CCNF, RPS6KA4, KCNJ11, RAD51, CDC45, APBA2, CKAP2L, SYNM,
ACTL6A, MYL12A, SCARB2, ESD, BZW1, QKI, HOMER2, GLDC, GNB4, C9orf40, PRRG4, VPS72, ITGA4, MTPN, KCNQ1, CCND2, CBX5, GABPA, VANGL1, KIFC1, LRRC46, HP1BP3, ATP2C1, CHSY1, ST6GAL1,
UBE2C, SKA1, LYN, FOXJ2, DAB2, PKM, TGFBR3, VOPP1, SRGAP2B, ADAMTS15, CERK, PLCG1, HNRNPH3, MCC, DOT1L, SEPTIN10, MIB1, SYK, CLEC7A, BIRC5, HAT1, PERP, EIF4G1, KLHL42, BTBD3,
OSBPL8, PXMP2, NFKB1, C21orf91, HMGB3, RRBP1, RAB11FIP4, PCNT, DOK3, RAD51AP1, MAN2A1, DAPK1, HS6ST1, SRC, TENT4A, ABI1, CD47, TEC, TXNDC5, UBA6, SPTAN1, TTK, SHMT1, PDE5A, KHK,
ARHGAP11A, DPY19L1, MAN2B2, APP, ARHGEF3, CTNNA2, FBXL3, LMO4, MOGAT3, CLIC4, CX3CR1, LGI2, SPC24, KIF20B, C1orf115, NASP, IGSF11, TFDP1, MTA2, CUL1, CALM3, NCAPG, PDE4DIP, MCM7, ATP1A4,
TWSG1, CYTH3, INPP5D, NADK2, RAPGEF5, ANO5, AKT3, BRCA2, SRRM2, CDV3, KLHL2, TBCD, CDC42BPA, TMOD1, MMS22L, ZNF107, NONO, LIMK2, NEMP1, SRRM1, PBRM1, QSER1, SLC20A1, MAP7, ILK,
FOXO3, ZDHHC14, SFT2D2, CCDC136, MIS18A, ITGA8, H2AZ1, MITD1, POLE, TCIRG1, HECW1, PPDPF, SLC38A2, NUDT8, FRMD8, CENPI, INPP5F, STRN, PTBP1, TMOD3, FEM1B, TIMELESS, EIF4A2, ANKRD10, AKNA,
SUV39H1, GTSE1, SLFN13, RAB43, ADCY1, INF2, ST3GAL6, PPP5C, ESPL1, NTRK3, RSRC1, IL17RA, FANCB, BUD13, COX8A, FAM111A, RSPH4A, EPB41L1, TEX15, RUSC1, SPRED2, NAGA, RFC2, MSI2, LRIF1,
HMGB1, ATAD2B, USP1, ANO6, PNN, MCM10, AASS, MAD2L1, HMGN2, TLR7, CENPQ, MYL12B, SLAMF7, DHX9, ARHGDIA, EMP2, TACC1, DDX23, RAB3B, OAT, YWHAQ, UBAC2, ETS1, STK17B, SRSF4,
SFMBT2, PRRC2C, RANBP1, POLK, TPBG, PTPN7, LCORL, DR1, DNA2, BMP6, MYH10, SOS1, SPTBN1, HES6, NUCKS1, MSH2, SPARC, PAG1, NUSAP1, FAM20B, TMED8, SLC25A15, PCDH1, ITSN1, B4GALT6,
LMO7, ARNT2, MOB1A, DGKZ, NIPA1, ARHGAP19, NUP50, NLRP5, RAP2B, MCU, CAMK1D, ZNF367, CD28, TP53I11, MARCKS, SNX25, CASP8AP2, GYG1, PRMT2, SOWAHC, SERPINB6, VPS35, CDK2, SLCO4A1, TMEM14A,
KIF23, RCAN2, HPSE, ETF1, ATP9A, NUP188, LRIG1, CABIN1, SHCBP1, CARD11, FEN1, HDGF, SUB1, MGAM2, PKD1, DMXL1, WDFY3, ITGB1, PRKAR1A, NUP58, SAMD1, DHFR, COL4A4, DIPK2A, KIFC2,
BLM, HNRNPA0, CMBL, PI4K2B, DNAJC10, TPST2, ZFP36L2, FNIP2, HMCES, DSCC1, TMEM144, VIM, NUDT21, PDS5A, CELSR1, STK38L, GLCCI1, PRRC2A, LAMA5, DOCK2, SPRED1, YWHAB, ASF1B, REEP1, DIAPH1,
CDCA7L, SAE1, HCFC1, CLN6, NUP98, NDC1, FANCI, PPP1R16B, GLUL, NAV2, GNPTAB, CBFB, SYNE3, CDC6, KCNH8, PDXK, STOX1, FBXL7, TUBB4B, MCM8, CHTF18, DHCR24, ST8SIA2, SLC19A1, MTA3,
FLII, TPX2, UGP2, RASGRP3, ITPR3, QPCT, ESYT2, ANKRD12, SAP30L, SCAI, PTPN18, IRF4, CELF2, TCHH, SVIP, MAN1C1, LAMP5, PDE4B, MAGED2, DSCAM, TRIP13, OGFRL1, MTMR10, CDCA7, ARHGAP18,
ORC6, GAB2, E2F8, NT5C1A, DNMT1, SMPD4, FN1, SF3B4, CBL, FBXO5, SPINT1, CPT1A, SYNGAP1, PTPN3, NNT, SMC3, ERI1, HMG20B, SESTD1, KIF15, BMP2K, WLS, WSCD1, POLD1, SLCO3A1,
LSR, RASAL2, SMIM17, PGP, LPGAT1, PRR11, RALB, TAPBP, PHF10, ERP44, KNL1, GPX4, STRBP, CPNE2, ZYX, FKBP9, KHSRP, ACTN4, HMGXB4, GINS1, TXNDC16, SLC35F1, WAS, DDAH1, ALCAM,
MCM6, ZGRF1, PIGN, STT3B, WDR90, BTG2, WNT10A, CDCA8, TEAD1, TXLNA, HNRNPD, HERPUD1, PNRC2, HACD2, ZMYND19, ID2, DNAJC13, STK32C, SPTB, GAS2L3, ARHGAP31, PCP4, NLRC5, SHTN1, GPRC5D,
RUBCN, CD9, KIF20A, MYO1D, TLN1, RAD54L, SLC1A4, DEPTOR, ZNF678, CCNA2, ARHGAP33, SEPHS1, TBC1D2B, CCNB1, CASP2, LRRN2, CEP78, PDLIM1, STRIP2, CDK5RAP2, RNF157, MYO9B, RCC2, HEBP2, GPC4,
CCDC50, TTF2, HPS3, RAB33B, CHEK1, PRKD3, CD63, TUBA1B, RACGAP1, TPI1, GNAZ, PCM1, NFYB, RFC4, TMEM164, C1orf198, IKBKE, NRCAM, LMF2, SGO2, UBR7, TEX9, WDR1, USP28, CDAN1,
ECT2, MAP4K1, UACA, SAP30BP, SKA2, DUSP6, MYBL2, PER2, GMPS, E2F7, NBPF1, XRCC2, EPAS1, GRAMD2B, SPAG5, GPATCH11, EML6, TPRN, SCML1, FZD6, KMT5C, SMC4, GEN1, BRCA1, TRIM24,
GRIK4, IMPA2, ERC1, PRKCE, RAB27B, TMSB4X, FCHO2, BUB1B-PAK6, INCENP, TPST1, BRIP1, PROSER3, SKA3, AMOTL1, PLEKHA5, GORASP1, DGCR8, ARID5A, CCNE1, H1-10, SPATA20, SPCS2, FANCG, HNRNPH1, ANKLE2,
HLTF, DAGLB, SLC25A21, NUP54, TPM3, MCM3, MYO5B, MYO5C, PCYOX1, SYNGR2, STAG3, WWC1, KIF4A, TOPBP1, USP13, PROX1, RGS12, NUP107, ARHGAP42, NSD2, TNFRSF10B, RGS1, CAMK2D, FCHSD2, PDIA4,
RRM2, TMPRSS15, SLC29A1, SUV39H2, FKBP5, CDCA2, F11R, SERAC1, CTHRC1, MAPK13, CTDSP2, RAB36, FCGR2B, NOM1, NCF4, KANK2, SRSF7, MYO1E, TNFAIP3, ADD1, PIK3R3, SEPTIN7, UCP2, AFDN, ST8SIA4,
AP1G2, TBL1X, FZD2, FBH1, MMUT, KIF11, KNTC1, LMO3, ERLIN1, IPO9, CCDC134, SEPTIN8, TOP6BL, CFH, RNASE1, SH3BP5, ZBTB21, CLIC1, JPH1, RXRA, KIF22, MOGAT1, SGO1, USP22, RRM1,
TCF7L1, TRAPPC10, CCNL1, SLC7A8, UGT2B17, SP3, PEA15, SH3PXD2A, SPRING1, SUN1, BMAL2, PHF19, VMAC, IL6ST, FAM111B, ICMT, FOXRED2, LPP, CD59, HNRNPUL2, KIF1C, ASAP2, MXD3, MBOAT2, PLXNC1,
SLAIN1, PRPS2, INTS2, HELLS, TMX1, PARP8, HNRNPAB, SPTLC3, RECQL, LLGL2, TONSL, SLC3A1, TPM4, ZNF275, DYNC2I2, SELENON, MCMBP, H2AX, SEMA4A, CCDC14, CDH2, CXCL10, PBX2, BTBD6, HBEGF,
UHRF1, TSPAN7, NRBP2, MFSD2A, SUZ12, CTDSPL2, CSTB, OSBPL1A, STMN1, MARCHF6, ARL6IP6, UBTD2, WDR41, BASP1, BCL11A, DOCK5, BTG1, ITGB4, LPCAT1, NFE2L3, TCOF1, LAPTM5, PRKDC, MSH6, CAV1,
MIA3, SACS, RAP1B, IL6R, PTK2B, H3-3B, TYMS, INIP, TRA2B, AHNAK, DOCK4, PRPSAP1, CST3, PDPK1, PBX3, ADM, BARD1, JPT2, SWAP70, CNTN1, CDC7, PHF2, ENTPD4, RASSF4, HLA-E,
WIPF1, SLK, RGS2, MAP3K20, SRRT, FAT1, NEO1, SLC2A8, WEE1, PBK, TIMP1, GPSM2, YWHAH, SLC25A40, KLF6, PDIA6, KLHL5, LPIN2, S100A10, SLBP, C12orf75, FOXM1, NOTCH1, DBNDD1, WDR76,
GINS2, GAS6, TRIP10, ALMS1, MACC1, LGR4, RFC3, NPR2, ACTG1, FMN1, ARHGAP17, DHX15, IVNS1ABP, LSM11, MAP2K6, RMI2, DEK, TDRD7, NFATC2IP, CIITA, MTCL2, SLFN11, STAT2, ZBTB18, RBL1,
SMARCC2, PHLDA1, ANXA11, DCBLD1, TENM1, BUB1B, KPNA2, GINS3, FLOT2, CREG1, FAR1, LGALS1, ABCB10, CSNK1E, EOGT, U2AF1, HMGB2, MCUB, AP2A1, IQGAP3, NUMA1, SCD5, XK, BMP1, DKK1,
NAGK, ZNF704, DCK, ABRAXAS1, ROCK2, LDHA, SMC5, ETV6, PGM2, GINS4, CDK1, HLA-DRA, MGAT4B, TMPO, DDX39B, POGLUT3, MYO19, ATP8A1, ADAM10, CYFIP1, NTRK2, PRKD1, CMTM4, STARD9, DPYSL2,
TP53INP1, BCL2L1, FUS, CD44, NHLRC2, CIC, RALY, TOP2A, CCDC88A, ADGRF3, GJB2, CITED2, PPP4C, AURKB, GGH, KIAA0930, GTF2A1, SEMA5A, PTPRD, LY75-CD302, MIS18BP1, STBD1, SLC25A1, DCBLD2, PRKAR2B,
ATP8B2, BCL9L, IQGAP2, GIGYF1, IL16, UXT, RAB11FIP1, PBXIP1, LNPEP, ITM2C, CENPE, NUP205, REV3L, FUT9, SRGAP2, VKORC1L1, ZNF100, RAVER2, SATB1, CMKLR1, TUBGCP3, TMCC3, APLP2, CENPH, CTDSPL,
SMIM14, ABHD17C, RBFOX2, CDK5RAP3, NCAPD3, PGRMC1, MAPK1IP1L, WDFY2, DICER1, TACC3, SRSF10, SPCS3, NDUFV2, CKAP4, CHAF1A, DENND1B, CTNNA1, SIPA1L2, DPF3, HIPK1, MAP3K3, RAB3IP, SMARCA4, WBP11, PAQR4,
POLR1A, FARP1, PCNA, ARID2, SORT1, MDFIC, PDS5B, NUAK1, PCDH10, GPRIN3, FAM107B, ADAM15, CASP10, EZH2, CCDC71L, ACTR2, EXO1, PCLAF, IGF2BP2, ZDHHC12, PAQR8, TOR3A, MAP3K21, KIF18B, CENPB,
TENT5C, MAP4K4, POLD3, OGG1, PRC1, CD109, MYH9, TCF7L2, HNRNPUL1, WDHD1, ERCC6L, CDC42BPG, STK39, NUP85, PWWP2A, TUBB, HNRNPL, TCAF1, HMGN1, SULF1, SPNS1, DNAJC3, CALB1, FBXW7, SH3BGRL3,
HNRNPF, RAD18, ESCO2, HUNK, SLF1, ADA, TRAM2, MALT1, DDX6, GNG7, RAD51D, SLC44A1, RMI1, CDK14, STAT1, STAU2, TAF15, CLSPN, MCM5, ARL6IP1, HBD, CD53, NCAPG2, GFPT1, NF1,
CKAP5, HDAC5, POLE2, CENPK, CAP1, ANXA5, LPCAT4, ELOVL7, SMOC1, SGK1, HOOK1, CAPN1, CCSAP, PSIP1, RAB27A, DAAM1, CYBRD1, ODF2, KBTBD8, MTUS1, SPC25, RECQL4, GRK2, IQGAP1, NUP160,
TAF9B, ARID5B, RAD21, PRKCA, MAST2, SYPL1, DDX17, PECAM1, AUTS2, DSPP, CARMIL2, IDH3A, MYCBP, STAT4, CAV2, CENPF, HEG1, DUSP4, EMP1, CD276, PTPRG, LRRC40, SCRIB, SMC1A, SNRNP70,
MELTF, DAG1, RAB15, BDH1, SEL1L3, PKMYT1, CTCF, MYL6, RIMKLB, TMEM106C, ZWILCH, CCDC138, PFKL, HRH2, CRIM1, NCAPD2, CALM1, MEF2C, HSD17B4, HNRNPA2B1, NRG3, CSE1L, TICRR, ANP32B, VRK1,
CARHSP1, RASSF8, KCTD3, PLK4, IGSF9B, P2RY10, S100A11, KIAA1549L, CCM2, TRERF1, ITGA6, WDR62, NR3C1, TMEM131, ZWINT, PTMA, TUBA4A, BMP8B, PKP4, RALGPS1, CBLN2, LUZP1, SF3A2, TJP1, SEL1L,
MORC1, FTH1, SLC4A2, LDLRAD4, ELOVL2, CADM1, RGL2, PTBP3, MAGEC3, EPS8, CEP55, PRR14, CCP110, UVRAG, DUT, STAT6, ABRACL, CCL5, SLF2, PPP1CA, PLXNA2, UNC93B1, HAUS2, EMB, ZNF680,
EPB41L2, HIVEP1, ASPM, LRATD2, EDEM1, LENG8, ARHGEF11, TXK, ARHGAP6, SEPTIN11, ANKRD33B, BNIP3, RHOBTB2, NIN, TP53, EIF2AK2, FIGNL1, ASRGL1, TMEM255B, SEPTIN6, TOM1L1, TJP2, UNG, PTPN12, PDE3B,
OR5T2, STARD5, C21orf58, SUMO2, FOXP4, MDC1, GOLGA8A, KIF14, MELK, ITPRID2, CD48, PMEPA1, SRP9, TAOK2, E2F1, SSBP2, DSEL, ZNF710, MRTFA, SESN1, XPO1, SPATS2L, GNAI2, DLGAP5, EDRF1,
SLC12A7, DTL, CCR1, DONSON, SELPLG, ENOSF1, GRN, IGF2R, RBM47, RNF138, SLC25A5, ITGB8, KLF11, C3orf70, TIAM1, CIP2A, UPF3A, TMEM184B, OBI1, DMXL2, PLK2, LSM14B, NCAPH2
